Gene list: Smaller investigations humanised genomically created, PMC6478830 (Table1)
Species: Homo sapiens
Database: Enrichr library Table Mining of CRISPR Studies
Study: PMC6478830
Set type: hits from tables of published CRISPR screens

Genes (14):
FUS ELP1 TNFSF11 BDNF FOXP2 APP DMPK FKTN OPRM1 PRNP HTT CTLA4 APOE TP53
